GSE141328_3_v_2_rock2_mouse
Mus musculus (genes given as human orthologs), Harmonizome dataset RummaGEO Gene Perturbation Signatures

germinal center b cells wt mice rnaseq strain c57bl/6 rock2 flox/flox spleen age 10 weeks vs folicular b cells rock2 conditional ko mice rnaseq strain c57bl/6 rock2flox/flox cd23 cre spleen age 10 weeks (RummaGEO, )

Study: GSE141328
Link: https://rummageo.com/term-search?q=GSE141328
Set type: gene perturbation
Association: gene-gene perturbation associations by differential expression of genes across RNA-seq samples from NCBI GEO
Measurement: gene expression by RNA-seq

Increased expression (863):
PSAP, LRRN4, IRAK3, GABARAPL1, RTP4, METTL13, BIRC2, GPR183, ZNF250, EPB41L4B, S100A10, PLEKHA6, NCF1, IDUA, CALCOCO1, DUSP6, KDM7A, EEF2K, CFLAR, SAMD9L, D2HGDH, CHD1, STOML1, STARD8, LAMP3,
IL18, GLCCI1, PLEKHM3, RIN3, OR13J1, CCSER2, AHNAK, MISO1, TPPP, GPAT3, TRIM36, EMP3, FCMR, SPECC1L, PDCD4, LANCL1, MARCKS, SELP, RASA3, FBXO32, NFKBIA, CAMKMT, IRF9, OAS3, CORO2A,
FBXW10, CYTH3, ACP5, RTN4RL1, IRS2, FLG, TMEM71, SESN1, ITPR2, NRP2, TNFRSF12A, NIBAN3, EGR3, NEDD9, NUAK2, GRK3, HACL2, ADM, RAB11FIP5, ATP7B, SOCS5, CD55, LYPD6B, ELAC1, FNDC3A,
HBP1, ZNF629, DCLK2, CD72, UBXN6, IMMP2L, NCF4, ERN1, ITM2B, FFAR2, MTURN, TDRD7, FILIP1L, IRF1, SIL1, PRRT3, NR4A1, PDK2, PLD4, ANXA6, ARRB1, ZNF385A, GLIPR2, MCFD2, HCK,
UBL3, TTC28, SMIM3, HES1, SLC17A5, ZBTB10, TRPS1, ADORA2A, DNAJC28, CDKN1B, RILPL2, GIMAP8, SLC25A23, PLSCR4, ERCC5, DNASE1L1, TOB1, ATG13, TENM4, IRF4, MYLIP, ZXDC, CALHM6, ADAM19, NDST1,
ENC1, GALNT11, SPACA9, STOX2, LACTBL1, CERS4, C17orf100, SLC14A1, TMEM42, JARID2, TGFB2, SLC37A2, FRY, SFXN3, ITGB7, MRGPRE, CCDC107, CRACR2A, PPP1R13B, PPM1L, ZNF358, OOSP1, MCCC1, RFFL, N4BP2L1,
DGKA, BCL2, PKIB, CCR6, B3GNT5, SFXN2, FBXO39, SUSD6, SLC25A35, ZNF831, MGST1, KLF3, CD2, SLC52A3, MARS2, HEPACAM2, PDLIM1, GPR132, ZSWIM6, UCN, GUCD1, GP1BA, WDR45, NEURL3, NEO1,
ZNF235, CRIP3, MALL, RSAD2, FGD3, VKORC1, ANGEL1, GPCPD1, MORC3, ZBTB18, B4GALNT1, GIMAP4, IGF1R, FCER2, ACP6, KLF2, ATG14, SDC1, IL27RA, FNDC10, PAOX, ZNF652, IRGC, CYB561A3, SLC49A4,
GPR171, DOK4, RSAD1, HHEX, LPAR6, FKBP11, CD274, SLC50A1, VCL, PEX5, SLC9A9, C19orf12, STAT6, ODAPH, KDM5B, SLC4A11, C1orf162, RGL1, ST6GALNAC3, HCST, TNFSF8, PAK1, GANC, ANKRD63, HOXB3,
CYB561D1, AGL, CD1D, SELE, TBC1D12, HDAC11, IFNGR2, FAM234A, SGMS1, LSMEM1, SEMA3A, ZC3H12C, HS3ST1, TMEM154, BHLHE40, ARHGAP24, ARRDC3, PCBP3, FXYD5, AFP, CDKL5, RBBP9, DPP4, DNAJB14, PARP14,
RIPOR2, SCN4B, UBASH3B, MIMS2, KCNK13, ZNF394, PPFIBP2, SCN4A, PIP5K1B, LRRK2, MAP3K1, SIDT1, HLA-DOA, IMPG2, EHBP1, RIGI, FAM114A1, KIAA0040, SDHAF1, CREBL2, KLHL22, HEG1, TSC22D1, LDLRAD3, TXK,
AIG1, SEMA4B, HLA-DOB, RCN3, DSE, SYNPO, KLHDC1, HRH2, SPNS2, COBLL1, HS1BP3, FUCA1, OTULINL, RALGAPA2, PIK3IP1, PRELID2, ARHGAP9, TCN2, HLA-DMB, MAN1A1, AMPD3, PECAM1, DUSP22, CKAP4, CD38,
ETV3, ZDHHC14, ENTREP3, RAPGEF4, TERB1, IL6ST, RANBP6, EBPL, MOB3C, CSF1, LFNG, RGS3, ZFP2, ALPK3, ZNF318, FNDC3B, CHD2, ARAP2, SNTB1, VPS37B, IST1, TNFSF10, RPH3AL, CDC42SE1, GALNT6,
MLLT11, NOTCH2, GAPT, DTX4, HSD11B1, MVB12B, CDYL2, PIM3, CCDC166, LRRC61, SKI, EVI5, BTRC, CHST15, KYAT1, CD320, TRIM14, PIK3R4, P2RX4, KLHL25, GPR146, PRKCE, SCML4, ROGDI, MON2,
LYNX1, CACNA2D4, SELL, IPCEF1, KMT5B, ARID5A, SLC44A2, ZSCAN2, RUNX3, PTPN22, C19orf38, RAB3D, AFF3, APBB1, LRP6, CCR7, PROX2, COL4A5, RBMS1, ZCCHC24, IL6R, AFAP1, CRYL1, EEF2KMT, RDH13,
PGLYRP2, IFNAR1, FAN1, DBP, SNX33, P2RX7, HOXB4, CMTR1, DGKD, PBX1, DGKH, SH3BP2, DDIT4, DLC1, UNC5CL, DPM1, CPLX2, ACSF2, SLC16A7, GDF11, VANGL2, RNF122, DOP1B, CARD19, GPRASP1,
DGAT1, MPPE1, PARD3B, RARA, MAML2, PSD3, IRS1, LRATD2, DICER1, RNASEL, NRXN2, DNAJB2, HEXA, BLCAP, SCAPER, SAMD8, SLC12A6, SLC38A7, CALHM2, TAFAZZIN, CD84, RTN1, S100A6, SNRK, CRADD,
MAPK11, ESR1, TCEA3, CMTM1, PPCS, CCDC28A, SLC2A9, TMC1, HSD17B8, LRBA, DUSP23, TSC22D3, HOPX, FGFRL1, SPMAP2, SIKE1, PGLYRP1, ACAD10, FAM120C, PTPDC1, ATRAID, SLC29A3, LMO2, SPIC, IL10RA,
ICOSLG, TXNRD3, RPRM, KCNAB2, TLR7, IL9R, TPST2, HSH2D, FOXO3, FBXL20, BANK1, ARHGEF33, POMGNT2, ACADSB, LY6D, PKD1, S100A4, EZH1, RASGEF1B, KCTD12, TENT5A, PCP4, CHIC1, NFAM1, ZNF623,
RILPL1, TMEM140, PLAUR, RFLNB, IL5RA, JAML, DSTYK, ACKR3, ALPK2, KBTBD11, YPEL3, IGDCC3, GGT5, LPCAT2, PHF21A, C19orf44, DIP2B, KLK8, BTG2, CNRIP1, OSM, C2orf42, BHLHE41, TFR2, NDNF,
EPS8, ST3GAL1, ZMYND11, PRXL2A, NFKBIE, GRINA, MYL12B, ENTPD1, VMAC, ADD3, MFHAS1, WSCD2, CR2, NDRG1, SELPLG, RFTN2, LYST, PTPRJ, ZYX, CALCRL, SDC4, LAMB3, FOXP1, MR1, LGALS3BP,
KMT2E, GRB7, B3GNT2, GCH1, SERPINE2, ADRB2, RRAGD, AGRN, DOCK10, ADGRE5, CNNM3, SLA, AMIGO1, ARHGEF3, RAB37, HSD17B11, SLA2, FXYD1, ACY1, LEF1, ANKRD37, IFNAR2, KHK, KAT6B, MGAT4A,
ZBTB46, LIMK1, ITPR1, PDE8A, SMARCA2, ABCG1, C15orf61, INAFM1, TNFRSF18, DYRK2, RNF144A, TTC17, TMEM108, IL10RB, ARL13B, PFKFB4, SLC22A5, LRTM2, CLNK, CNN3, ALDH1B1, MAP3K6, SDC3, SNN, CCDC180,
LAPTM4B, TNS3, INSR, IER5, NFKB2, CARD6, USP3, H6PD, NR1D1, ABHD14B, ESYT1, SIDT2, CASTOR1, FICD, KCTD13, THBS4, PYGM, FAM168A, CAPN5, XAF1, TMEM219, SLC31A2, ABHD11, PRMT2, NRROS,
UPB1, ZDHHC23, PTGER4, RNF167, MAST4, SLC5A6, FOXP3, TRIM7, RUNX2, SPAG9, SLC25A26, PDE4B, ZDHHC17, ABCA1, TREML2, COL23A1, CLIP4, FCRL5, SEMA4A, MACIR, ZFP36L1, ABTB3, ZFP90, XXYLT1, ZER1,
CEMIP2, DNASE2, ZFP36, DGLUCY, LDLRAP1, ICE1, CYTIP, ADAMTS6, ARL4D, CCDC125, SUN1, TLR1, LGALS9, COQ8A, ZNF12, SOX4, KIFC3, CAPG, PPARGC1A, PIK3R5, RELT, ZNF174, CACNA1I, IQSEC2, WWC2,
PLCB2, SLC67A2, TCP11L2, USP18, PAX7, TBC1D9, RUBCNL, PLPP3, PEAK1, PLXND1, BCO2, TLE3, PLTP, SPATA13, KCTD14, BTG1, ATP9B, TMCC3, PHC3, SSH1, TM6SF1, S1PR1, JMY, MXD1, SH2D2A,
TNIK, CD200, PAQR8, PATJ, FAHD1, ZFP14, ARHGEF18, ACOX3, WLS, PDIA4, RYR1, FAM3A, IZUMO1R, STK10, TSPAN32, RALGPS2, AMIGO2, SLC2A3, FOXN3, IGF2BP1, TMCC1, MLKL, TSPAN17, TACSTD2, TXNIP,
ZNF3, SLC12A4, PARP16, MMAA, IRAK2, GRAP2, AFAP1L1, MRM1, CARMIL1, NLRP10, RASSF5, PLBD1, HHAT, TLR2, IFI27L2, STARD5, KCNK10, EDARADD, RLN3, SKAP1, ITGA4, RBPMS, IVD, GSDMD, MCTP1,
GAD1, SYDE1, FGR, DIP2C, CLDN10, FAM43A, NDST2, ADCK2, INPP5A, BLK, TK2, IFT140, EVI2B, HSPG2, SLC2A13, PLAC8, PSTPIP1, FHIP2A, CCPG1, TAGAP, GCM2, CHST10, STC1, SH3TC1, ZEB2,
SUB1, EBF1, FOXJ2, POU6F1, MBD5, ADGRE1, RAB6B, DNAAF8, B3GNT8, MAPK12, VAV3, CD40, CASTOR2, ZC3H6, PACC1, SLC60A1, GOLM1, TMOD2, BCL6B, MGA, BTBD19, LGALS3, SERP2, TMEM86A, MAPKAPK3,
NOD1, OTUD7B, KREMEN1, SATB1, ABCB9, EPCAM, MAP4K3, FRMD6, ZFP28, MUC3A, STX2, CD19, CMC1, ARFRP1, SHPK, NHS, SVIL, CRIM1, CSF2RB, ABCC1, UTRN, MAML3, SOCS3, FCGRT, EPHX1,
CCR1, QSOX1, PCDHA6, GPR157, RAB11FIP2, RHOB, CDIP1, TMED3, GNS, CD22, TRIM65, SERPINI1, PTTG1IP, PNRC1, FAM120B, SHISA5, AGO4, IL12A, B4GALT1, TMEM250, ALOX5AP, AFF1, POLR3GL, TREM1, PFKFB2,
SLC51A, KDSR, FAM167A, RO60, VSIR, PDK1, KCNH4, BST2, MYO9A, OSBPL5, ATG4C, FBXL4, LGALS8, SPMIP4, LIFR, AGPAT2, NT5DC3, DENND5A, ANXA1, AGO1, GM2A, IFNG, QRFP, RBM11, GALNT4,
RPS6KA2, SLCO5A1, TMEM163, CCND2, ARHGAP26, ARMC3, HPS3, SBK1, PTPN14, NR1D2, SETD1B, PRKRA, TYROBP

Decreased expression (1257):
A3GALT2, A4GALT, AAAS, AARS1, ABCB1, ABR, ACKR4, ACOT7, ACTA2, ACTL6A, ACY3, ADA, ADAM9, ADAMTS7, ADARB1, ADGB, ADHFE1, ADK, AGGF1, AHCY, AICDA, AIF1, AIF1L, AK2, AK9,
AKAP1, AKAP5, AKIP1, AKR1E2, AKT1, ALDH7A1, ALG8, ALMS1, ALYREF, AMMECR1, AMOTL1, AMZ2, ANAPC15, ANAPC5, ANGPTL4, ANKRD29, ANLN, ANP32B, ANP32E, ANXA10, ANXA2, AP1S1, APEX2, APOBEC1, APOC1,
APOC2, APPBP2, ARHGAP11A, ARHGAP19, ARHGAP29, ARHGEF12, ARHGEF25, ARHGEF39, ARID3A, ARMCX4, ARPC1A, ARPP21, ART4, ASAP1, ASCL2, ASF1B, ASNS, ASPM, ASRGL1, ASXL1, ATAD2, ATAD5, ATCAY, ATF7IP2, ATOH8,
ATP10A, ATP11A, ATP2A2, ATP4A, ATXN7L1, AUNIP, AURKA, AURKB, AVIL, AZIN1, AZIN2, B3GNT9, B9D1, BAG2, BAIAP2L1, BARD1, BASP1, BAZ1A, BAZ1B, BCAS1, BCAT1, BCL2L14, BCL6, BDH1, BEND3,
BEX3, BFSP1, BFSP2, BID, BIRC5, BLM, BLOC1S2, BMP8A, BMPR1A, BNIP2, BORA, BPGM, BPIFB2, BPTF, BRCA1, BRCA2, BRD8, BRMS1L, BUB1, BUB1B, BUB3, BZW2, C10orf71, C17orf58, C2CD5,
C3orf70, C4orf46, C6orf118, C8A, C8orf58, CA13, CABP1, CACNA1S, CACNG6, CACNG7, CARS1, CASP3, CBX2, CBX5, CBY1, CCAR1, CCDC122, CCDC138, CCDC14, CCDC175, CCDC18, CCDC190, CCDC34, CCDC6, CCDC88A,
CCDC88B, CCDC92, CCNA2, CCNB1, CCNB2, CCND3, CCNE1, CCNE2, CCNF, CCP110, CD70, CD86, CDC14B, CDC20, CDC25A, CDC25B, CDC25C, CDC42EP3, CDC45, CDC6, CDCA2, CDCA3, CDCA5, CDCA7, CDCA7L,
CDCA8, CDK1, CDK14, CDK2, CDK4, CDKL1, CDKN2C, CDKN3, CDON, CDR2, CDV3, CECR2, CELF1, CELSR1, CENPA, CENPC, CENPE, CENPF, CENPH, CENPI, CENPK, CENPL, CENPM, CENPN, CENPP,
CENPS, CENPU, CENPV, CEP128, CEP192, CEP55, CEP57L1, CEP76, CEP78, CEP83, CHAF1A, CHAF1B, CHEK1, CHEK2, CHML, CHN1, CHRM4, CHRNA9, CHST1, CIDEB, CINP, CIP2A, CISD1, CIT, CITED2,
CKAP2, CKAP2L, CKAP5, CKS1B, CKS2, CLASP2, CLDN7, CLGN, CLIP2, CLSPN, CMC2, CMSS1, CMTM4, CNOT9, CNST, COBL, COG4, COL15A1, COPRS, COPS5, CORO1C, CORO2B, COXFA4L2, COXFA4L3, CPAP,
CPNE5, CPOX, CPSF2, CRB2, CREG2, CRYZ, CSRP2, CSTF3, CTC1, CTH, CTNNAL1, CTPS1, CTTN, CYB561, CYP4F22, CYP51A1, DAAM1, DAGLB, DAP, DAP3, DARS2, DBF4, DBI, DCAF12, DCBLD1,
DCK, DCP2, DDIAS, DDX1, DDX39A, DENND2C, DEPDC1, DEPDC1B, DEPDC5, DERL3, DHCR24, DHFR, DHRS13, DIAPH3, DIS3, DKK3, DLG5, DLGAP2, DLGAP5, DMWD, DNA2, DNAAF2, DNAI2, DNAJC2, DNMT1,
DNPH1, DPF1, DRC9, DROSHA, DSCC1, DSN1, DSTN, DTL, DUSP10, DUSP14, DUSP16, DUSP5, DUT, DYNLL2, DYRK3, E2F1, E2F2, E2F3, E2F7, E2F8, EAF1, EAF2, ECHDC2, ECPAS, ECT2,
EDEM1, EED, EEPD1, EFCAB11, EFNB1, EGFL6, EHD2, EHD3, EHF, EHHADH, EIF2AK3, EIF3A, EIF4A1, EIF4ENIF1, EIF4G1, EIF5B, ELOF1, ELOVL6, EME1, EML6, EMP2, ENAM, ENDOU, ENPP1, EPAS1,
EPB41L2, EPHB2, EPN2, ERCC6L, ERH, ERI1, ERI2, ERLIN1, ESCO2, ESPL1, ESR2, ETV4, EVC, EVC2, EWSR1, EXO1, EXOSC2, EXOSC8, EZH2, FABP5, FABP7, FADS1, FADS2, FADS3, FAH,
FAM120A, FAM135A, FAM167B, FAM216A, FAM50B, FANCD2, FANCD2OS, FANCI, FANCM, FAS, FBXO2, FBXO44, FBXO45, FBXO5, FDFT1, FDPS, FEN1, FERRY3, FGD6, FGF11, FHAD1, FIGNL1, FKBP1A, FKBP5, FLT3,
FMN2, FMR1, FNBP1, FNDC9, FNIP2, FOXK2, FOXM1, FOXO6, FPR1, FRMD4B, FSAF1, FSBP, FSCN1, FUS, FUT1, FUT4, FUT8, FXN, G2E3, GALNT12, GAPDH, GAR1, GARS1, GAS2, GAS2L1,
GAS2L3, GATM, GCAT, GCLC, GCNT3, GCSAM, GEMIN6, GEMIN8, GEN1, GFAP, GFI1B, GFOD1, GINS1, GINS2, GINS3, GKAP1, GLRX3, GMDS, GMNN, GMPR, GMPR2, GNA13, GNA14, GNAT3, GNAZ,
GNB4, GNB5, GNG12, GNG3, GPATCH4, GPM6A, GPR15, GPSM2, GRTP1, GSR, GSTT1, GSTT4, GTF2A1, GTF2E2, GTF2F1, GTF2IRD1, GTF3C5, GTSE1, H1-0, H2AX, H2AZ1, H3C1, HAPLN1, HASPIN, HAT1,
HAUS1, HAUS4, HCFC1, HCN2, HDAC8, HDGF, HDLBP, HELLS, HELQ, HEMGN, HESX1, HFM1, HIPK3, HIRA, HIRIP3, HJURP, HK2, HMBS, HMCES, HMGB1, HMGB2, HMGB3, HMGCR, HMGCS1, HMGN2,
HMGN3, HMGN5, HMMR, HMX2, HNRNPA2B1, HNRNPAB, HNRNPH3, HNRNPL, HPF1, HPGDS, HPSE, HROB, HSBP1L1, HSPA12A, HSPA14, HSPA2, HSPA4, HSPH1, HTR7, HYLS1, IDH1, IDH2, IDO1, IFNLR1, IFT122,
IFT22, IFT57, IFT80, IGF2BP3, IGF2R, IGLON5, ILDR1, ILF3, ILK, INCENP, INPP1, INPP5B, INSIG1, INTS11, INTS13, INTS3, INTS7, IPO9, IQANK1, IQCB1, IQGAP3, IRAG2, IRAK1BP1, ISL1, ITGA8,
ITGB3, ITGB4, ITGB5, ITPA, JADE3, JAZF1, JCHAIN, JDP2, JPT2, KATNA1, KCNK6, KCNMB4, KCNN4, KCNS1, KCTD1, KCTD17, KCTD9, KDM8, KIAA1191, KIAA1217, KIF11, KIF14, KIF15, KIF18A, KIF18B,
KIF20A, KIF20B, KIF21A, KIF22, KIF23, KIF24, KIF26B, KIF2C, KIF4A, KIFAP3, KLHDC10, KLHDC2, KLHDC4, KLHL13, KLHL23, KLHL6, KMT5A, KNL1, KNSTRN, KNTC1, KPNA2, KPNB1, KRT1, KRT222, LACC1,
LANCL2, LARP4B, LARP7, LCA5, LCP2, LDLRAD4, LEFTY2, LGALSL, LGR5, LHFPL4, LIG1, LIG4, LIMA1, LIN28A, LIPC, LIPG, LIPH, LIX1L, LMNB1, LMNTD1, LMO4, LMO7, LPIN2, LPP, LRP8,
LRR1, LRRC1, LRRC3, LRRC46, LRRC49, LRRC56, LRRC59, LRRN3, LSM2, LSM3, LSM8, LSS, LST1, LURAP1, LUZP1, LXN, LYAR, M1AP, MAD1L1, MAD2L1, MAGED1, MAGEE1, MAOA, MAP1A, MAP2,
MAP2K3, MAP3K20, MAPK6, MAPK8IP2, MAPRE2, MARCHF8, MARVELD3, MAST2, MASTL, MB21D2, MBD2, MBD4, MBNL3, MCM10, MCM2, MCM3, MCM4, MCM5, MCM6, MCM7, MCM8, MCMBP, MCPH1, MDC1, MDM2,
MED8, MEF2B, MELK, METAP2, MFAP5, MFRP, MGLL, MIS18BP1, MKI67, MLF1, MMS22L, MND1, MNS1, MOCOS, MORN4, MPI, MPRIP, MPZL1, MRNIP, MROH2A, MRPL18, MRPL27, MRPS18A, MRS2, MSANTD7,
MSH2, MSH3, MSH6, MTBP, MTF2, MTFR2, MTHFD2, MTMR14, MTTP, MUCL3, MYB, MYBL1, MYBL2, MYEF2, MYL11, MYL4, MYO15B, NAA40, NANS, NASP, NAV2, NBN, NCAPD2, NCAPD3, NCAPG,
NCAPG2, NCAPH, NDC1, NDC80, NDE1, NDRG2, NDUFAF2, NECTIN2, NEDD4, NEIL1, NEIL3, NEK2, NEK6, NELFE, NES, NET1, NF1, NF2, NFIL3, NHERF4, NLRX1, NMRAL1, NREP, NSD2, NSL1,
NSMAF, NT5C2, NT5C3B, NT5DC2, NT5E, NUCKS1, NUDC, NUDCD2, NUDT1, NUDT5, NUF2, NUGGC, NUP107, NUP133, NUP205, NUP37, NUP50, NUP62, NUP62CL, NUP85, NUP88, NUP93, NUSAP1, NUTM1, NXPE2,
NXPH4, NYNRIN, OAF, OBSL1, ODC1, ODF2, OGFRL1, OIP5, OLFML2A, OPTN, ORC1, ORC6, OSBPL10, OSBPL3, OSBPL6, OTUB2, OXCT1, PABPC4, PADI3, PALM, PAPLN, PARM1, PARP8, PARPBP, PASK,
PAWR, PAXIP1, PBK, PCDHGC3, PCDHGC4, PCLAF, PCNA, PCYT1B, PDAP1, PDE1C, PDLIM3, PDSS1, PDXDC1, PDZD11, PDZD2, PFKFB1, PFKM, PFKP, PFN2, PGAM1, PGD, PGPEP1, PHF10, PHF19, PHF5A,
PHF6, PHKA1, PHLDB1, PIF1, PIH1D2, PIK3CB, PIMREG, PINLYP, PINX1, PIP5KL1, PIPOX, PITPNB, PITPNC1, PIWIL2, PKP2, PKP4, PLA2G12A, PLA2G7, PLAGL2, PLCD3, PLEKHA5, PLEKHA8, PLK1, PLK4, PLPP1,
PLPP5, PLXNB2, PMPCA, PNKD, PNN, PNP, POC1A, POLA1, POLA2, POLD3, POLE, POLE2, POLE3, POLH, POLQ, POLR2G, POP1, POP4, POU2AF1, PPFIBP1, PPIL1, PPM1G, PPP4R2, PRADC1, PRC1,
PRDM16, PRELID3B, PREP, PRIM1, PRIM2, PRKAR2A, PROB1, PRPF3, PRR11, PRR5, PRSS16, PRSS51, PSAT1, PSIP1, PSMC1, PSMC3IP, PSMD12, PSPC1, PTER, PTGR1, PTK2, PTMA, PTPN13, PTPN3, QRSL1,
RAB11FIP4, RAB23, RACGAP1, RAD18, RAD50, RAD51, RAD51AP1, RAD51B, RAD51C, RAD54B, RAD54L, RAF1, RANBP1, RANGAP1, RAP1GAP2, RAPGEF3, RAPH1, RASSF6, RBBP8, RBL1, RBM28, RCC1, RCOR1, RECQL4, REEP4,
RELN, REPS1, RET, RFC1, RFC2, RFC3, RFC4, RFC5, RFLNA, RFWD3, RGCC, RGS10, RGS13, RGS4, RGS9, RHNO1, RIBC1, RIMKLA, RMI2, RNASEH2B, RNF10, RNF121, RNF125, RNF144B, RNF168,
RNF183, RNF19B, RNF24, RNF26, RNPEP, RP1L1, RPA1, RPA2, RPAP3, RPGRIP1L, RPP25, RPS6KB1, RRM1, RRM2, RRM2B, RSPH1, RTCA, RTKN2, RTN4IP1, RUFY3, RUMY1, RYK, S100PBP, S1PR2, SAAL1,
SACK1D, SAE1, SALL3, SAMD1, SAP30, SAPCD2, SASS6, SAXO6, SC5D, SCAF11, SCARB1, SCIMP, SCN11A, SCN8A, SEC16B, SEC24A, SEL1L, SEMA4F, SEMA7A, SENP1, SEPTIN10, SEPTIN12, SERF1B, SERINC5, SERPINF1,
SETD7, SFPQ, SFXN1, SGCA, SGO1, SGO2, SH2B2, SH2D3C, SH3BGRL2, SH3D19, SHCBP1, SHISA7, SHMT1, SHMT2, SIAH2, SIMC1, SIRAL2, SKA1, SKA2, SKA3, SKP2, SLAMF7, SLBP, SLC12A2, SLC16A1,
SLC1A4, SLC22A15, SLC24A2, SLC25A13, SLC25A41, SLC29A1, SLC35F2, SLC35G1, SLC36A4, SLC39A11, SLC41A2, SLC43A3, SLC66A3, SLC7A5, SLCO3A1, SLCO4A1, SLPI, SMAGP, SMARCA4, SMARCC1, SMC1A, SMC2, SMC3, SMC4, SMCO3,
SMCO4, SMIM18, SMPD4, SNRNP40, SNRPA1, SNRPD1, SNX25, SORBS2, SOWAHC, SOX5, SPAG5, SPATA24, SPC24, SPC25, SPDL1, SPEF1, SPIRE1, SPIRE2, SPOCK2, SPP1, SPRED1, SQLE, SRGAP2, SRL, SRPK1,
SRRM1, SRSF1, SS18, SSBP3, SSRP1, SSX2IP, ST3GAL5, STARD4, STAU2, STBD1, STIL, STIP1, STK35, STMN1, STN1, STXBP1, STXBP5, SULT4A1, SUPT16H, SUSD4, SUV39H1, SUV39H2, SYCE2, SYNE2, SYNGR4,
TACC3, TADA2A, TAF6, TARDBP, TARS3, TBC1D16, TBC1D31, TBC1D4, TCERG1, TCERG1L, TCF19, TDG, TDP1, TEDC1, TENT5C, TERF1, TERF2, TFDP1, TGFA, TGFBRAP1, THOC3, THOC7, THRAP3, TIAM1, TICAM2,
TICRR, TIMELESS, TINF2, TIPIN, TIRAP, TJP2, TK1, TLCD3A, TLK1, TM4SF5, TMBIM1, TMED6, TMEM107, TMEM131, TMEM131L, TMEM52, TMEM63A, TMEM97, TMPO, TMTC1, TNFRSF8, TNNT1, TNPO3, TOP1, TOP2A,
TOPBP1, TOX2, TP73, TPI1, TPX2, TRA2B, TRABD2B, TRAF1, TRAIP, TRAM2, TRERF1, TRIM37, TRIP13, TRMT10A, TROAP, TRPC4AP, TSLIG3A, TSPAN33, TTC7B, TTF2, TTI1, TTK, TTLL10, TTLL12, TUBA1A,
TUBA1B, TUBA1C, TUBB, TUBB4B, TUBD1, TUBE1, TUBG1, TUBGCP2, TXN, TXNDC11, TYMS, TYRO3, U2AF1, UAP1, UBA2, UBAP2, UBE2C, UBE2J1, UBE2S, UBE2T, UBR7, UCHL1, UCHL5, UCK2, UEVLD,
UHRF1, ULBP1, UMPS, UNG, UPRT, USP1, USP10, USP2, USP44, USP49, USP7, VCF2, VGLL1, VWA3B, WAPL, WDHD1, WDR35, WDR62, WDR76, WEE1, XK, XKR5, XRCC1, XRCC2, XRCC6,
XTBD1, XYLB, YARS1, YES1, YWHAE, ZBED3, ZBTB38, ZBTB47, ZBTB7C, ZC3HAV1L, ZCCHC8, ZDHHC2, ZDHHC21, ZDHHC6, ZFAND4, ZFP41, ZGRF1, ZHX3, ZMYND19, ZNF106, ZNF280B, ZNF367, ZNF382, ZNF410, ZNF473,
ZNF483, ZNF518B, ZNF704, ZRANB3, ZSWIM5, ZW10, ZWILCH
